Gene list: Timolol
Species: Homo sapiens
Database: Enrichr library LINCS L1000 Chem Pert Consensus Sigs
Set type: genes differentially expressed after treatment with a drug or compound
Resource: https://maayanlab.cloud/sigcom-lincs/#/Download

Up-regulated or higher (244):
ABCA3, ABCA8, ADAM23, ADGRG2, ADGRL2, ADIRF, AKAP12, ALPK1, ANK2, ANPEP, ARHGAP25, ASPA, ASS1, ATP1A2, ATP1B3, ATP8B1, BEX1, BMP2, BST2, C4BPA, C7, CACNA2D2, CADM1, CAPN3, CAPRIN2,
CAV1, CBX3, CCL19, CD200, CD320, CD53, CD8A, CD99, CDC20, CDH1, CENPF, CFI, CHST11, CLU, CNDP2, CNIH4, CNOT4, COL7A1, CRABP1, CST7, CTSC, CTSE, CXCL13, CYP4B1, DCPH1,
DENND1B, DMBT1, DNAJA3, DNM1L, DUOX1, EDN3, EGFL6, ENG, ERAP2, ESR1, FABP5, FGFR1, FGFR3, FKBP9, FLRT3, FMO2, FRMD4A, FRZB, FUBP1, FZD10, GABPB1, GALNT11, GALNT2, GBP1, GINS1,
GNA15, GNG11, GOLGA8H, GPC3, GPM6B, GPR107, GPR171, GRAMD1B, GREB1, GRK5, GSTM3, GTPBP8, GZMB, HERC5, HSP90AA1, HSPA5, HSPB8, IARS2, IFI16, IFI27, IFI44L, IGF2BP3, IGSF3, IKZF1, IL13RA2,
IL17RB, INAVA, IVNS1ABP, KCND3, KCNJ15, KDM3A, LAIR1, LAMB1, LAMC1, LAX1, LCP1, LCP2, LGALS3, LMO4, LOXL2, LPCAT1, LPL, LRRC17, LSM5, LTBP1, MAOB, MAST2, MATN2, MCM2, MECOM,
MFAP4, MGP, MID1, MMP9, MSN, MSX1, MTERF3, MTR, MYBL1, NANOG, NAV2, NBPF10, NDNF, NEFH, NEFM, NELL1, NELL2, NES, NKG7, NOLC1, NOTCH1, NPIPB3, NR3C1, NRCAM, NRN1,
NUP50, OLFM1, PCOLCE2, PDE4D, PDIA3, PDZD2, PFN2, PHLDA1, PIK3C2B, PIK3CD, PKIA, PKP1, PLAC8, PLCB3, PLXNA2, PNMA8A, PNN, PODXL, POU5F1B, PPARG, PRKCB, PRR11, PRSS3, PSIP1, PTCH1,
PTGDS, PTN, PTPRN2, PUDP, PVALB, RAD54B, RASGRP1, RASSF2, RBBP8, RBM34, RBMS1, RBP1, RCN2, RET, RGS4, RRBP1, S100A11, SAMSN1, SCG2, SCGB2A1, SERPINA1, SERTAD2, SFTPC, SFTPD, SIM2,
SMARCA1, SMC1A, SMYD2, SMYD3, SNAP25, SNRPD1, SNX10, SPARCL1, SPOCK2, SPP1, SPRR3, SRGN, SST, ST6GALNAC2, STK10, STK17A, SUV39H1, TAOK1, TBX2, TCAF1, TGFBR3, TGIF2, THBD, TLE4, TOX,
TTC39A, TUBB2B, TUBB6, TXLNA, TYMS, UPP1, VLDLR, VSNL1, VWF, WIPF1, WWC3, WWTR1, XPO7, ZBTB20, ZIC1, ZNF160, ZNF423, ZNF562, ZNF721

Down-regulated or lower (247):
CBX4, PON3, PDLIM5, COMP, KAT8, EHF, DCAF10, MMP3, CLDN1, TNNT1, PIP, SORBS3, PDGFD, HBD, GPC4, DHX40, PTP4A1, INHBB, CCN2, COL10A1, GRB14, SYNGR2, CA2, GADD45G, CD9,
F12, PLK2, ESD, PRKAR2B, RBM48, AQP3, DUSP10, RAB3GAP1, AKR1C3, DIPK1A, STC1, SLC46A3, TGM2, ARMCX3, ZNF331, TIMP3, MS4A6A, CRIP2, P4HTM, SESN1, PIEZO1, SPSB3, MSMO1, KRAS, BET1,
SPRY1, CYB5A, NMU, RUBCNL, S100A9, TFR2, FIS1, PLSCR3, ZNF467, JUNB, GALNT6, CAPNS1, AKAP8L, MFAP5, EPYC, DNAJC6, TNFSF13, SATB2, EFNA1, GPRC5C, ALCAM, TMEM135, TGFB1, THBS2, INHBA,
RNF5, VEGFC, LRRC31, IL18, LRRC15, CREB3, NNMT, CCNG2, DNAJC12, NDFIP1, FCER1A, TBC1D9, GAPDH, CASD1, MED13, BAD, TMPRSS2, FADS1, HMGCS1, SELENOP, CYP11B1, HIGD2A, MYH2, FDXR, KLK11,
NR4A1, NAMPT, TNFSF10, KYNU, ATF7IP, ICA1, TMEM59, CEBPB, NR4A2, COL11A1, SLC38A1, CFB, SIK1, NDUFS7, CD14, MAN2A1, ST6GALNAC5, RGS10, WASHC4, DHRS7, PEG10, SERPINF1, NKX3-1, GREM1, MYO1D,
WFDC2, TM7SF2, GRIA2, EPHB3, YBX3, ADAMTS5, CST6, DHCR7, CFTR, CDH13, CORO1B, CAMK2N1, HSD17B6, RGCC, MS4A4A, CDK2AP1, FXYD2, PAEP, PAWR, SCRG1, ZNF277, DUSP1, DNAJB9, GALNT7, HSD3B2,
GOLT1B, VCAN, ARPP19, COMT, TLK2, CXCL5, MAP7, ALDH1A1, BMP4, CYP11A1, C3, DMPK, GCHFR, ZNHIT1, ETNK1, IDH2, PDP1, SULT2A1, LTBP3, NAPA, EAPP, STK38L, CTSH, NINJ1, ISG20,
MYO6, SPTSSA, FGB, MYL2, RPS4Y1, BIK, SLC12A2, GDF15, NUSAP1, PNKP, ELOVL5, MB, ABCB4, CD55, EIF3G, CLDN7, TMEM158, ETNPPL, NEU1, FAM117A, PLAU, HMGCS2, PDK4, SLC9D1, ISG20L2,
GRAMD2B, SAR1B, SC5D, EIF1AY, TPD52L1, CYP1B1, QPCT, CASP10, LACTB2, ASPN, CAMLG, MAFB, PTPRO, LCN2, LYN, FOSL2, KRT7, TNFRSF11B, TLE5, PHYH, DEPTOR, CYP21A2, JMJD6, SINHCAF, RNASE6,
TUBB2A, BEX4, PDZD8, TGFBI, LBH, ZMAT3, PIK3CA, AREG, ZBTB18, BTG1, CHAC1, PRSS8, KDM5D, ZNF91, POLD4, SOX11, SULF1, FDX1, COCH, AZGP1, ZKSCAN1, SORBS2
